Organism: Homo sapiens
Source: Enrichr library LINCS L1000 Chem Pert
Set type: genes differentially expressed after treatment with a drug or compound
Resource: https://clue.io/

Up-regulated or higher (36):
- AASS (aminoadipate-semialdehyde synthase)
- ADCY2 (adenylate cyclase 2)
- ADH5 (alcohol dehydrogenase 5 (class III), chi polypeptide)
- APOE (apolipoprotein E)
- ARPC4 (actin related protein 2/3 complex subunit 4)
- BATF (basic leucine zipper ATF-like transcription factor)
- BSPRY (B-box and SPRY domain containing)
- CAPRIN1 (cell cycle associated protein 1)
- CCL25 (C-C motif chemokine ligand 25)
- CDKN1B (cyclin dependent kinase inhibitor 1B)
- CDX1 (caudal type homeobox 1)
- CORO1A (coronin 1A)
- CYLD (CYLD lysine 63 deubiquitinase)
- DICER1 (dicer 1, ribonuclease III)
- DSG2 (desmoglein 2)
- GAPDH (glyceraldehyde-3-phosphate dehydrogenase)
- HOMER2 (homer scaffold protein 2)
- HSP90B1 (heat shock protein 90 beta family member 1)
- HSPH1 (heat shock protein family H (Hsp110) member 1)
- IGHM (immunoglobulin heavy constant mu)
- IL13RA1 (interleukin 13 receptor subunit alpha 1)
- KLHL21 (kelch like family member 21)
- LAP3 (leucine aminopeptidase 3)
- MELK (maternal embryonic leucine zipper kinase)
- MPP3 (MAGUK p55 scaffold protein 3)
- MVB12B (multivesicular body subunit 12B)
- NAXD (NAD(P)HX dehydratase)
- NOTCH1 (notch receptor 1)
- NREP (neuronal regeneration related protein)
- POLD4 (DNA polymerase delta 4, accessory subunit)
- PTK2B (protein tyrosine kinase 2 beta)
- PTMA (prothymosin alpha)
- RAD50 (RAD50 double strand break repair protein)
- SYNGR3 (synaptogyrin 3)
- TLCD3A (TLC domain containing 3A)
- ZNF586 (zinc finger protein 586)

Down-regulated or lower (24):
ADAM28 ANKRD26 APOBEC3A ATP6V0E1 BEND5 BTBD7 BUB1 CASP10 CCDC144A CDH6 CLN3 COL8A1 COPB2 CRYZ DECR2 DHRS2 DYNLL1 EIF1AX FOXD2 HHEX OTUB1 PLS1 PSMC6 TLE1

Gene list: CPC010 VCAP 6H-BRD-A37735495-10.0
